Gene set: UBAC2
Species: Homo sapiens
Database: Enrichr library LINCS L1000 CRISPR KO Consensus Sigs
Set type: genes differentially expressed after knockdown, knockout, mutation or overexpression of the named gene
Resource: https://maayanlab.cloud/sigcom-lincs/#/Download

Up-regulated or higher (247):
NBN ROPN1B MAB21L2 UGT2B28 PODXL CEACAM1 ASPH GOLM1 GALC SOX9 MST1 ACSL5 A2M DRC9 ANK2 SRPX KHDRBS3 PROM1 FNDC3B RCAN1 KRT5 ADAMTS5 SHLD2 BOP1 F13A1
ABAT AKT3 GAB2 BGN INSR FNBP1 SLC27A6 UBR5 LAPTM5 CXCL1 LY75 HHEX SIRPA BHLHE41 EDN3 ELF5 KPNA2 SHOC2 HSPA1A GNAS SMYD2 CFB NFASC SELL OXTR
ALCAM GPM6B PDZK1 SERPINA1 POLG2 SOBP CHST11 MS4A3 ZBTB18 MTDH DNAJC12 VWF ZNF7 KRT19 ADGRL4 PDCD4 CCN2 FABP4 FAM107A MYB NRCAM EGR2 MTUS1 GFAP HSPA5
CASP7 CD200 IFI44L TMEM176B KIF13B ACLY IKZF1 IMPDH2 ASAP1 LAMP5 HOXB6 SLC5A6 PLXND1 GABRP PDE4B RGS5 C3 TIMM9 IFI27 ACTN1 MT1G TUBA1A IGLL1 TARP DLK1
CXCL12 PUF60 MYOF TM9SF3 MT1X LGALS3BP IGF1 ID4 IGFBP4 FAR2 PRTN3 CTSG BAALC MKI67 MAGEA6 ABLIM1 TACSTD2 FTO FBLN5 EGR3 PLP1 GOLGA8H MT1F PCM1 HUWE1
MARCKS LTF NT5E TRAF3IP2 FABP7 SLC4A4 BBOX1 CEP170 RRAGD MSX1 PADI2 LAIR1 AMDHD2 GATM CXCL5 CXCL14 ADAMTS1 AP2A2 MAGEA3 HEY2 CD74 AKAP12 PLIN2 SCGB2A1 NCAM1
ENG HEY1 PLAT PALLD SPATS2L FGF9 EPCAM ENPP2 MUC16 IGFBP2 FCGBP HSPH1 PLCB1 CX3CL1 CDH5 CCT5 SFRP1 CH25H SLC22A4 KRT23 TPBG PFKFB3 LAPTM4B RIPK2 AZIN1
CA2 GRAMD2B TPM2 ADRA2A SEC14L1 MARCKSL1 SCRIB IL13RA2 MAOB IRS2 CANX RRP12 KRT7 RFTN1 KLF6 SCG2 RUNX3 CHD7 CRYAB IFIT1 PTHLH CP NES MCAM HOXB7
VLDLR CLMN RASSF2 ZYX SOX17 MT2A PTX3 SORL1 RBP1 LRIG1 RAB40B ADA2 MALL LXN KRT14 EIF3A ANPEP JMJD6 ZDHHC6 CNOT4 GPRC5B PDGFD ATP6V1C1 CPSF1 SLF2
UBR7 SCGB1D2 MXI1 MPO CD93 EEF1D TP53I3 SYNM DEFB1 ASCL1 DKK1 LMO2 KLK6 MAGED1 EHF SLC39A4 NTRK2 ADD3 ANXA1 ISG20 TLE4 KLHL21

Down-regulated or lower (246):
GTPBP8, ALOX5, PPT1, IMPA2, UFD1, HMGN4, PAQR3, DHRS7B, LTBP1, UBE2D1, UBL5, E2F2, AKR1C2, FOXF2, AKR1C1, FTH1, ITPR3, KIF1A, POP7, ZBTB20, DPM3, SERPINF1, CCND2, RPS4Y1, MAOA,
GUK1, ACOT13, DEGS1, FAM13A, RHOD, EMP2, PHACTR2, PRDX2, CKB, NBL1, GNG10, GPX2, LOXL2, CRTAC1, SLCO4A1, CST3, ERLIN2, SLC38A1, BPHL, HOPX, NEFH, LYZ, ATP5MG, ARHGEF12, UQCR11,
CDH3, GNMT, PFDN4, ZBED1, AKR7A2, CLDN1, CCL19, GSTT1, CD9, CLIC1, CIB1, ATP5ME, LSM4, LYRM4, MYL6, TSPO, LSR, ABCC5, GALNT11, TBC1D9, HLA-DQB1, FILIP1L, SPON2, STAM, RNF128,
DMBT1, S100A9, MMP3, SLC25A6, SFTPB, PLA2G12A, PCP4, IKBKE, DNMT3A, USP7, PUDP, SNED1, RPL10A, CAPZA2, TUFT1, TLE2, CYB5A, EIF1AX, SH3GLB2, TMSB15A, PIN1, MMP9, MMP12, TGFBI, RARRES2,
AP2S1, NDUFB7, COX16, NXN, SNCG, COPS4, PRP4K, CD52, EIF3L, CUX1, PRPF40A, PRDX4, ECHDC2, GCHFR, LSM1, TLE5, CDS1, IL7R, TXNIP, PPP1CA, ADAM9, HBS1L, AHNAK2, APRT, TNFRSF11B,
TM7SF2, ATP2B2, TOX3, ATP5MF, SFTPD, TIMM22, COXFA4, SLC3A1, SERF2, TOPORS, HMG20B, S100A2, PPP1R3C, NPTX1, GLS2, TIMM8B, KANSL2, PVALB, OLFM1, C2CD2, TIMP3, UBR2, CCL20, COX7A2, TPI1,
NUPR1, ELOVL4, GAPDH, BSG, RXRA, ATP6V1F, TSPAN9, GCLC, KCNMA1, SLC6A14, PERP, CAPG, BASP1, OAZ1, NMU, TMEM123, NDRG1, KDM5D, FGFR3, CTSK, FADS1, PGK1, P3H2, PRKCZ, TMEM158,
TMEM134, DSE, SLC6A8, POLR3B, ENSA, ELOB, CST6, ATP5PF, CXCL9, PLBD1, DHRS2, NDUFA6, KRR1, COMT, TNS3, PDLIM5, CD46, PPP2R1B, NOTCH2NLA, ALDH3A2, FXYD3, PGAM1, WSB1, TMEM45A, PLD3,
S100A8, CAV1, UPK1A, EMP3, TMEM106C, PPP3CB, COX6A1, IPO13, PTPN13, ROBO1, LGR5, CGA, TMEM14B, CYP4B1, NDUFB2, MZT2A, PLA2G2A, MRPL48, SYNGR3, RAB11FIP1, PIEZO1, COL2A1, EXPH5, AGR2, PPM1B,
SLC17A7, COLEC12, CHIC2, TPSB2, CTSH, FXYD2, GLO1, TPSAB1, TNNT1, HDDC2, CCN5, ANXA4, SFTPA2, FBLN1, S100A10, EPHB2, VSNL1, ACO1, FZD2, CRY1, P4HA1
